Organism: Homo sapiens
Source: Enrichr library LINCS L1000 Chem Pert Consensus Sigs
Set type: genes differentially expressed after treatment with a drug or compound
Resource: https://maayanlab.cloud/sigcom-lincs/#/Download

Up-regulated or higher (246):
GPM6B, TMOD1, PTGDS, MFHAS1, ARHGEF3, OLFM4, CCNB2, TFPI, IKZF1, AKR1B10, SLC25A37, COL6A1, MS4A3, AQP3, UMOD, SRGN, PTP4A2, BPI, GYPC, NME4, PUDP, CSTA, CNN1, PLK1, ADIRF,
MT1F, SLC39A4, NPHS2, EIF2S3, IDH2, CCNF, NQO2, RPP38, ISYNA1, HPGD, CASP2, AURKA, HEPH, CD200, ALDH1A2, HNRNPL, UBE2C, CEP70, DEFA4, NME5, SLPI, RWDD2B, SIDT1, STAR, DENND1A,
TKTL1, NIPSNAP2, LY86, ELOB, DAXX, KRT81, PBLD, TM4SF4, ANAPC15, RCAN1, PRKCQ, RIPK2, CALB1, ALAD, SLCO2A1, SELE, CSRP2, GMPS, PTER, CREM, PDE4D, AQP1, DLD, PRAME, SRC,
PFDN5, PDSS1, ZNF264, RGS10, TGIF1, CYP4B1, TMEM100, DKK1, AP3S1, IQCK, POLE3, NR3C1, SLC2A5, KCNMB1, AKAP7, ABCG2, CEACAM8, OLFML3, XK, PRG2, PLGRKT, SEPHS1, TNNT1, LTF, SH3BGR,
FRZB, PHLDA1, TIMM9, BBOF1, ADCY3, SERPINB5, TCN1, JPT1, MLF1, ESD, HERC5, FAM107A, FEZ1, CDT1, RPL36, DIRAS3, TESC, CSGALNACT1, CRIP1, ASRGL1, MUC5AC, ALOX5, ZNF423, TSPAN7, COX7B,
SSX2IP, ANXA1, MYO5C, PCDH7, SMC1A, MTF2, BRCA1, DHRS9, CHL1, DCHS1, METRN, COMMD8, SLC4A1, DEFB1, IFITM1, FCGBP, MMD, ANXA4, DMAC2L, TENT5C, MME, TNFAIP2, TBC1D1, FGFR3, SLC2A4RG,
FOXF1, PLCG2, NT5E, TEX30, B3GNT2, AK4, DCK, TRIM16, RBBP4, DDAH2, HSD11B2, VCAM1, GNAS, MEIS2, VWF, PRKCH, NUSAP1, STOM, PDP1, KYNU, CFD, MALL, SPRR3, UGCG, TMEM47,
SLC16A5, ATP5F1C, C2CD5, TSPYL5, COQ2, PNMA1, FGFR4, SPARCL1, F3, PLN, PTP4A1, KRT13, RAB11A, FABP5, WFDC1, MYH11, LMOD1, DCUN1D1, MYRF, PI3, HDDC2, GPRC5B, TRAPPC3, KLK10, ACTA2,
ACTG2, APOO, IPO13, PRIM1, FXYD2, SQOR, PSIP1, CAPN1, PRSS21, CA12, COL6A2, NGRN, RSL24D1, S100P, YME1L1, SCUBE2, ALAS2, LAMP3, GSR, RBBP8, AOC1, CHEK2, LMO2, WWTR1, FBXO11,
CDH1, DES, R3HDM4, HLTF, TPM2, PRPF4, EIF2S1, POLR2I, LCN2, IGFBP2, NLRP2, SLC75A1, COMMD10, CNOT4, KLF10, MYLK, NUTF2, GATM, VAMP8, EPPK1, ZNF586

Down-regulated or lower (244):
WIPI1, EFNA1, PHLDA2, FKBP14, ADIPOQ, OBSL1, RUNX1, NSDHL, TGFBI, APOA2, SFRP4, CAVIN3, PPFIA1, INHBA, POLG2, AZGP1, INPP4B, AHSG, COQ8A, PRKCZ, APLP2, EPB41L3, ATP10D, GPC3, CD9,
RPL10, SNAP25, ZC3H11A, KRT18, COL9A3, CDHR1, TYMP, MLLT11, NCF2, RHOBTB3, KRT7, DHCR24, ANKZF1, FAM13A, CRP, TWIST1, PNKP, SLC34A2, CD36, DNAJA3, CD55, DHRS2, SLC38A1, OXA1L, CDO1,
MAPK13, CNPY3, TIMP1, CD164, HOXB6, TMEM165, ANXA5, MMP2, KRT16, CCNL1, GSTT1, CDKN2A, GTPBP8, AKR1C1, ACAT2, MFAP2, HSD17B2, BMP2, NVL, PPARG, NOTCH2, GPX1, HK2, SERPINE2, PLIN1,
CLDN3, SCGB1D2, PLEKHM1, FAM50A, WNT5A, CD14, ASGR2, AKR1C2, SERPINC1, CFH, LGALS3BP, PCNA, PXDN, APOA1, NUAK1, PMEPA1, SLC2A3, DAD1, ACSL1, SIRT3, TAC1, TUBB2B, TLR4, TUT7, RBM6,
PDZD2, BTBD3, NOTCH2NLA, KRT8, MBL2, DLC1, FLG, TSPAN8, PGAM1, PIEZO2, VPS16, DEGS1, FMOD, DYNC1LI2, TFF3, RTN2, TM9SF3, MYO6, HOMER3, THBS2, AHNAK, APMAP, EIF1AY, BEX3, AACS,
RND3, IL32, CAPN2, ASPH, CTSC, COL9A2, NBPF10, AMOTL2, HP, KRT23, RNF43, CHI3L1, SOWAHC, FGL2, SAA4, SYBU, TES, DHDDS, ITIH3, SCGB2A2, PAFAH1B1, CKAP4, TRIB3, DSP, TF,
HSPA6, KLC1, VTCN1, KLF6, FMO3, KCTD14, ATP8A1, KRT17, BEX1, GSAP, TIMP3, CAMKK2, BCAP31, IP6K2, AP1S2, NAV2, KDM5D, CX3CR1, NSF, RGS16, GLS, LYST, TENM3, CEMIP, C4BPA,
MBP, TENT4A, IL11, GABRE, STX16, GSTA4, ACADVL, P3H2, GAS1, TMEM45A, TPD52L2, ALB, PTPRE, SC5D, TARBP1, PXDC1, SGK1, CLU, SOX11, PLCB4, EREG, L1CAM, CDC25B, JMJD6, EGR2,
TOX3, SERPINA1, TSPAN9, PEG3, ESYT1, PSMB5, COMP, PEA15, PERP, DSE, LGR5, KLK5, STAP2, MEST, PLEKHA1, ERBB3, MIA, ATP6V0E2, TUFT1, DUSP4, LBP, SPON2, LPIN1, EXT1, TRIO,
RETREG1, SERPIND1, TMEM176B, CDH11, SPP1, FCER1A, ELOVL5, C4BPB, ITM2A, CADM1, CASP3, AVIL, CALCA, RBP4, ORM1, WDR45, DDX3Y, IL17RB, RPS4Y1

Gene list: Amitifadine
